# AKT2_knockout_221_GSE19079

Organism: Homo sapiens
Source: Enrichr library Kinase Perturbations from GEO
Set type: genes differentially expressed after knockdown, knockout, mutation or overexpression of the named gene
Resource: http://www.ncbi.nlm.nih.gov/geo/

Up-regulated or higher (300):
TOGARAM1, HIVEP1, MTFP1, MRPS6, NLRC5, FAM216A, FBXO7, SLC25A34, MRPL10, TMTC4, CAMK2B, TMEM106B, UBE2L3, OTUB2, ESRRB, INO80B, ACAD11, GLG1, TMEM50B, ATG101, GNL1, UBL7, MICU2, SMC6, KYAT3,
FAF2, EEF1G, ENTPD2, ARL2BP, DYSF, AP3M1, NLK, TMEM134, SMIM5, PPP1R3D, BTF3L4, MCCC2, USP22, MED13, CD36, HFE, SSBP2, ARMCX1, ANO1, WIPF3, CASD1, AKR7A2, ARHGAP5, CDIP1, THNSL1,
YIPF7, GXYLT1, CDIPT, SYNJ2BP, FRMD6, RAB3A, MOV10L1, STRN3, N4BP3, DAPK1, RAB9A, H2BC10, HAX1, KIF1B, LDB3, SSPN, G2E3, BLVRB, TRABD2B, RHBDD3, TIMM17B, COPS4, CASP7, EXOC3, ACAT2,
PSMA2, JARID2, MYO18A, SWSAP1, SPRTN, CDH2, PGAM5, FAM222B, PARVA, BORCS5, GSTM3, SRR, PACSIN3, NDN, COPRS, STC2, SH3RF2, LPIN1, MAPT, ATL2, FBXW5, SFR1, ENDOG, TMEM131, C5orf63,
SBK1, RAB4A, PLEKHA2, B9D1, EIF2B4, TSEN54, TMEM150A, OLFML1, PGRMC2, HIBCH, VDAC1, MLX, AKR1B1, NDUFAB1, PBX3, SLMAP, CYB5R1, ZNF397, DESI2, ADAMDEC1, HEMK2, NDUFB6, GOLGA2, ANKRD46, GRWD1,
TMEM268, ANXA13, CCDC6, SNAP47, TCF4, LENG9, PHKA1, CCRL2, ZFP2, ADCK1, NICN1, PTGR3, TMEM80, TAB2, AP3D1, H2BC11, ACAT1, OTUD7B, IGFBP7, ANKLE2, FNDC3B, NUCB1, CACNA2D1, NT5DC3, BHLHE40,
MEF2A, EIF4E, CREG1, FASTKD4, BAG2, GLO1, IPO13, PUM2, TXNRD3, MMADHC, RELA, PRKD1, NR0B2, SCAMP2, CSNK2A1, NOP9, LZTR1, VPS28, PALLD, HNRNPA0, LIX1, SEC61A2, FBXO25, LUZP1, PLCB2,
OXCT1, VCP, QNG1, DNAJC30, G3BP2, MED27, DHODH, EMP2, MIEF2, NDRG4, DDX46, PPRC1, RRM2, IRX3, POLDIP2, TADA2A, LAPTM4A, EMC3, AGT, FKBP14, PRNP, PGAP4, SLC25A29, GTF2IRD1, BCKDHB,
SLC25A38, GOSR1, CHD7, TRIM63, SQOR, CLK1, NEDD1, LMOD2, CRTAP, MORN2, TECR, COL4A1, MRPL49, RNASEL, OXNAD1, NAXD, TBCEL, CUL7, GATA4, DIDO1, SMAD1, NCKAP1, MRPS34, ME3, MIEN1,
NOSIP, JUP, TSPYL4, MRPS2, PSMD1, CARM1, CNST, UBTD2, HM13, MRPL2, MBNL2, CNMD, SLC25A11, RNF8, NDNF, THAP12, SENP2, CARF, GCSH, RPS25, TEFM, CTR9, HNRNPDL, CCNH, STARD13,
LGALS1, NEXN, MSRB2, FKBP3, SLC30A6, RNF34, TRDN, FUOM, PLBD1, CSE1L, SMIM13, CENPP, RAPSN, TMEM179B, GSTZ1, UBL3, MAOB, CDC42EP2, MIEF1, AGPAT2, SMC4, DGKA, AKR1A1, SMIM14, ALPL,
SLC25A23, NFYC, PFKFB1, DLAT, SDHD, VWA5A, MNAT1, PSME3IP1, METAP1, TAOK1, HS1BP3, SOBP, GEMIN6, AP2S1, LSM6, SLC2A8, PKD2, NCAPH2, LMBRD1, ANKH, GATA6, EDRF1, HACD3, CLPX, PSMD14

Down-regulated or lower (300):
AARSD1, ACBD3, ACBD6, ACTN1, ACVR1, ACVR2A, ADCY7, ADGRE5, AIMP1, AKT2, AMIGO2, AMTN, ANXA3, ANXA5, APPL2, AQP1, ARFRP1, ARHGAP39, ARID3A, ASB13, ASB14, ATG13, ATP1B1, BAG1, BAP1,
BASP1, BCL10, BRIX1, BZW1, C19orf25, C1QTNF12, C8orf76, C9orf85, CAAP1, CALU, CAMLG, CANX, CASP2, CCDC81, CCNDBP1, CDC123, CDC27, CDC42SE1, CDC42SE2, CDK6, CEBPG, CENPE, CENPL, CENPW, CHFR,
CLEC14A, CNN2, CORO1A, CPM, CPXM2, CREBRF, CRIP1, CTNNBIP1, CYBA, CYP20A1, DCTN2, DCTN4, DDX21, DENND5B, DGKG, DGUOK, DHX40, DHX8, DNAJC18, DONSON, DPH3, DRAP1, DTNBP1, DUSP3, EAPP,
EDNRB, EHD1, EIF3F, EIF4EBP1, EIF5A, ELOF1, EMILIN2, EMP3, ENPP5, ERGIC3, ESAM, ETS1, EXOSC7, FAM13C, FAM167B, FAM32A, FBL, FBLN7, FBXL4, FKBP1A, FSAF1, FTL, FXN, GABARAPL1, GADD45A,
GALNT15, GCLC, GHITM, GLOD4, GNA13, GPAT3, GPCPD1, GPX1, GRK2, GSTA3, GXYLT2, GYG1, HERPUD2, HIGD1B, HIPK1, HRAS, HSBP1L1, HSPA5, IFI16, IFI35, IGFBP6, IL6ST, IMMP2L, IMP3, ISCU,
ISM1, ITPRIPL2, JAK1, KAT5, KCNIP2, KCNJ8, KIZ, KLC1, KLK8, LAD1, LAMA4, LANCL3, LGALS9B, LRMDA, LRP11, LRRC59, LRRC8C, LTAP1, MANF, MAOA, MAP4K5, MAX, MEOX1, METTL5, MGAT1,
MGLL, MORN4, MRGBP, MS4A7, MTARC2, MTRES1, MTX2, MXI1, MYD88, MYLK3, MYNN, NAA50, NDUFAF5, NHP2, NNMT, NOL7, NOSTRIN, NUDC, OAZ2, OPTN, PA2G4, PBDC1, PCNA, PDAP1, PDE1C,
PECAM1, PEPD, PERP, PF4, PFKFB3, PHYH, PIK3R2, PLSCR1, PMEPA1, PNPO, POLR1H, PPT1, PRELID3B, PRKAR2B, PRPF40B, PRXL2C, PSMA7, PSMC3, PSME1, PTCD3, PTGIR, PTGS2, PTPN1, PURB, RAB23,
RABL2A, RAI14, RASSF1, RCAN1, RFK, RFLNB, RGL1, RGS19, RGS3, RIF1, RIPK2, RLIG1, ROCK2, RPE, RPL27, RPS21, RRAGD, RUSC2, SCAMP3, SEC63, SELENOK, SEPTIN11, SEPTIN6, SERPINB1, SH3BP5,
SHISA5, SHTN1, SIVA1, SLC12A2, SLC25A28, SLC2A12, SLC35A5, SLC39A10, SLC39A11, SLC46A3, SLC6A8, SMAGP, SMYD2, SNRPD1, SNUPN, SNX1, SNX18, SOCS3, SORD, SPAG4, SPIN1, SRP68, SRP9, SSPOP, STK25,
STX12, SUDS3, SUPV3L1, SYF2, TASOR2, TATDN1, TBC1D10C, TBC1D23, TBCB, TEK, TFF1, TGDS, THAP2, TINAGL1, TLE5, TLR4, TMED2, TMEM208, TMEM87B, TMTC2, TNFRSF12A, TNFSF10, TRPV2, TSACC, TSPO,
TUSC1, TWF2, TYW5, UBE2Q1, UBXN1, UBXN8, UFC1, USP48, VAMP4, VWF, WDR3, WDR43, XPO7, XTBD1, YEATS4, YY1, ZBTB21, ZFP62, ZNF106, ZNF317, ZNF346, ZNF565, ZNF664, ZNF778, ZNF800

Study: GSE19079
